Organism: Mus musculus
Source: Enrichr library RNAseq Automatic GEO Signatures Mouse
Set type: genes differentially expressed between conditions of a GEO RNA-seq study

Up-regulated or higher (250):
Aadac, Abca6, Abcc3, Adi1, Adk, Adra1b, Afm, Agmat, Agmo, Agpat2, Agt, Ahsg, AI182371, Akr1c12, Akr1c20, Akr1c6, Alas2, Alb, Aldh1a1, Ambp, Amy1, Angptl3, Aox1, Apoa1, Apoa2,
Apoa4, Apob, Apoc1, Apoc2l, Apoc3, Apoc4, Apoe, Apof, Apoh, Apol9b, Apon, Arg1, Asgr1, B2m, B4galnt1, Baat, Bche, Bhmt, Blvrb, Bmp1, Bst2, C1ra, C1s1, C2cd2, C3,
C4b, C4bp, C6, C8a, C8g, C9, Ca8, Cpb2, Cat, Cd1d1, Cd302, Cdh2, Ceacam1, Ces1c, Ces2a, Ces2e, Ces2g, Ces3a, Cfi, Clu, Cp, Cps1, Creg1, Scp2, Cyp1a2,
Cyp27a1, Cyp2a12, Cyp2c29, Cyp2c50, Cyp2c54, Cyp2c67, Cyp2d10, Cyp2f2, Cyp3a11, Cyp4f14, Cyp4f15, Cyp4v3, Dcaf11, Dhrs7l, Crp, Dmgdh, Dpy19l1, Dpyd, Dpys, Dsc2, Dsg2, Ebp, Ebpl, Lbp, Elovl2,
Entpd8, Epb41l4b, F10, F11, F12, F2, F5, F7, F9, Fabp1, Fads6, Fetub, Fgb, Fgg, Fgl1, Fn1, Fndc4, Ftcd, Fxyd1, Gc, Gcgr, Gchfr, Gjb1, Glo1, Gls2,
Gnmt, Gpld1, Gstp1, H2-Q10, Haao, Hal, Hao1, Hgfac, Hp, Hpgd, Hpx, Hs3st3b1, Hsd17b12, Hsd17b13, Hsd3b7, Hspb8, Dap, Ifitm3, Iigp1c, Il1rap, Immp2l, Inhca, Iqgap2, Itih1, Itih2,
Itih3, Itih4, Kcnn2, Klkb1, Kng1, Krt18, Lcat, Lgals9, Lipc, Lrg1, Lrp1, Maob, Gckr, Masp1, Masp2, Mbl1, Mbl2, Mgst1, Mims2, Mmp19, Mst1, Mtarc1, Mttp, Mug1, Mup10,
Mup21, Mup3, Nr5a2, Hrg, Nrn1, Nsmf, Nudt7, Ociad2, Onecut2, Ormdl3, Otc, Pemt, Pglyrp2, Pgrmc1, Plg, Rbp4, Pon1, Pon3, Ppa1, Prdx4, Proz, Pygl, Qsox1, Rarres1, Rarres2,
Rdh7, Rgn, Rhou, Rnase4, Saa4, Scarb1, Sdc1, Sdr42e1, Sec14l2, Sec14l4, Sec16b, Sema4g, Serpina10, Serpina1a, Serpina1b, Serpina1c, Serpina3k, Serpinc1, Serpind1, Serpinf1, Serping1, Slc10a1, Slc17a2, Slc19a2, Slc25a23,
Slc27a5, Slc38a4, Slc6a12, Sntb1, St6galnac6, Sult2a8, Tdo2, Tfr2, Tm6sf2, Tm7sf2, Tmprss6, Trf, Ttr, Ugt2a3, Ugt2b1, Ugt2b34, Ugt2b36, Ugt2b5, Uox, Urah, Vkorc1, Vtn, Wfdc21, Whamm, Zcchc24

Down-regulated or lower (250):
4833439L19Rik, Abcc5, Abr, Acsm2, Acss1, Adam15, Adgrg1, Agap1, Agtrap, Akr1b10, Akr1c21, Aktip, Aldoa, Ank3, Ankrd13c, Ano6, Dao, Aph1c, App, Aqp1, Arhgap10, Arsb, Atp11a, Atp1a1, Atp1b1,
Atp5if1, Atp6v1a, Atp6v1b1, Atp6v1b2, BC026585, Bcam, Bdh2, Ca2, Calm3, Calml4, Castor2, Cav2, Cbx6, Ccdc6, Ccng1, Cd24a, Cd63, Cdh16, Cds1, Cers5, Cgref1, Clcn5, Clcnkb, Clstn1, Cltrn,
Col4a5, Cotl1, Crim1, Ctbp2, Cux1, Cx3cl1, Cyba, Cyp2j11, Cyp4b1, Cystm1, Dab2, Ddr1, Dnajc13, Dock1, Dpep1, Drosha, Dzip1l, Eci3, Egf, Ehd4, Emb, Emcn, Enpp6, Epb41l1, Eps8,
Ezr, Far1, Fbln5, Fgfr1, Fhl1, Fmnl3, Fuca2, Fxyd2, Galns, Galnt11, Gas6, Gatm, Glb1l, Glis2, Glis3, Gls, Gltp, Gng12, Gpr137b, Gpx3, Hexb, Hk1, Cpd, Hoxa10, Hoxa9,
Hps5, Ids, Igf1r, Igfbp7, Iqgap1, Itgav, Itpkb, Kap, Kcnj15, Kcnj16, Kidins220, Kl, Lamb1, Lamb2, Ldhb, Lgmn, Lmtk2, Lrp2, Lrpap1, Lrrc19, Lrrk2, Ly6a, Macrod2, Mal, Mapt,
Mark2, Mecom, Mep1a, Mfap3l, Mfge8, Mgat3, Miox, Mpv17l, Msn, Mtmr11, Mtmr12, Myo15b, Myo1d, Myo9a, Napsa, Nipsnap2, Ntn4, Nus1, Oxct1, Pam, Patj, Pcolce, Pde1a, Pdzd2, Pdzk1,
Pdzk1ip1, Peds1, Pgap6, Ggt1, Phactr2, Phc1, Piezo1, Pip4k2c, Pkhd1, Pkm, Pak1, Plekhb2, Pls1, Plscr2, Podxl, Pou3f3, Ppip5k1, Pkd2, Prss8, Ptdss2, Pth1r, Ptpdc1, Ptpn13, Tns1, Pygb,
Rab11fip3, Rab3ip, Rap1gap2, Rapgef3, Reep5, Rgl1, Rps6ka3, Rragd, Rtn3, S100a11, Samd9l, Sestd1, Spp1, Shroom4, Slc12a1, Slc12a3, Slc13a1, Slc13a3, Slc16a4, Slc17a1, Slc18a1, Slc19a1, Slc22a6, Slc25a4, Slc26a4,
Slc34a1, Slc43a2, Slc4a4, Slc5a1, Slc5a2, Slc60a2c, Slc6a18, Slc6a20b, Slc6a8, Slc7a7, Slco3a1, Smim24, Smpdl3a, Sms, Smtn, Snn, Sod3, Sorl1, Sparcl1, Sptbn1, St14, St3gal6, St6galnac2, Stard8, Steap2,
Stx7, Sufu, Susd2, Tanc1, Tbc1d1, Tcn2, Tfcp2l1, Timp3, Tln2, Tmem116, Tmem229a, Tpd52, Treh, Tspan3, Tulp3, Uaca, Ugt1a7c, Ugt2b38, Umod, Vil1, Vldlr, Wfdc2, Wls, Wnk4, Wwc2

Set: Clock-Dependent Topology Circadian Behavior GSE101423 2
Study: GSE101423
